# F2R knockdown 96h A375

Organism: Homo sapiens
Source: Enrichr library L1000 Kinase and GPCR Perturbations
Set type: genes differentially expressed after knockdown, knockout, mutation or overexpression of the named gene
Resource: https://clue.io/

Up-regulated or higher (300):
ZER1, FOXO4, GAB1, TSSK2, CST1, CES1, NF1, PCNX2, B9D2, SLC16A7, HECW1, IL5RA, CSNK1G1, SLC50A1, PRDM10, EFNB1, CLK3, TACR2, MASP1, RAD50, CAMK1D, BRSK2, PRDM16, FLJ42627, OVOL2,
OR2F2, TBX10, COPS7A, TP53I11, GPR88, ZNF221, FAM182A, NRIP2, SNIP1, GRIK1, DOT1L, IL36G, SFRP5, KDM6B, EPB41L5, PCDHGA3, KHDC4, ICAM3, ZNF654, ZFTRAF1, PARVA, CDKL5, ARNT, KAT6B, HACL2,
ROBO4, DCUN1D1, RPRM, TARS2, LILRB3, RPL23AP53, NDNF, DNAH2, POLH, SNAPC3, GOT1, CLDN8, GALNT3, KIAA1654, JPH3, ADGRG3, CYB561, RAB3GAP1, HS6ST1, KCNQ3, ATG14, NHLH1, RREB1, KCNG1, USP27X,
DNAH3, GPR45, MAP2K2, CCR7, BYSL, PCDHGC3, BRS3, SLC6A3, ERCC2, ENTREP2, CCT8, LOC100507630, OXTR, FRY, RXRB, MAPK4, SHOX2, RALYL, PRKG1, ADRA2B, DBF4B, RBBP6, PHTF1, ZNF821, CASP2,
PLSCR2, CACFD1, RPS15, SLITRK2, TAS2R1, SCN8A, PCDHB13, OSBPL7, JAG1, ADARB1, TSR3, ZNF355P, RS1, PRPF40A, CNGB1, TRIM33, ARID5B, RUSC2, SLC6A9, SLC1A6, KRT19P2, PCDHB3, RPL37A, NEK11, TOX4,
ANKMY1, RPL19, TRPV5, ADAMTS6, HRH2, VEZT, CRHBP, OGFR, CASP4, MTNR1A, ABL1, CHN1, IL4R, RGS12, THRB, CYP2D6, SAMD4B, TBX2, MLLT10, GLYR1, PTMS, MIP, ST7L, PQBP1, DALRD3,
CARF, WIZ, POLRMT, STAM2, RNF17, C22orf31, KIAA1614, NTSR2, CCT8L2, POLR1B, OCLM, FSCN2, SPSB3, GRID2, PANK4, AICDA, ZNF692, H2AC15, RNLS, EIF4E2, ERCC5, CARS1, GON4L, TSHZ2, GTF2F1,
SPPL2B, AXIN1, SCG5, ULK4, TEX28, LIMK2, SPMAP2, EGFR, RHPN1-AS1, RFX3, DYRK1B, NCR2, DLGAP2, TBCC, FEM1B, CNOT3, BMPR1A, EPCAM, DSPP, CRX, POU3F2, HTR1E, TAF6L, ZBTB7A, RRP9,
PXN, ZNF93, PRDM9, JUND, NDUFS4, IDUA, SETBP1, MID2, OSBPL1A, RAB23, NUP54, PROZ, PFKL, GLRB, CTAGE1, ARHGEF15, SCAND2P, RBM17, LLPH, POFUT2, CC2D1A, MSI1, AIRIM, EMX1, PDLIM7,
DCAKD, EFR3B, RGS10, MDM4, PUS3, METTL8, IBSP, TACR1, ZNF701, S100A8, TNKS, GABRG2, RBP3, SCNN1A, PPP1R15A, TRMT61A, CCL1, HGS, ZNF669, SNRK, SNX29, DLGAP1, TAS2R10, SHC3, TCFL5,
LOC100505870, ADAMTS20, GOLGA4, HESX1, OR10J1, RAB2A, DRICH1, APOBR, TOP3B, MTX2, RFX1, NBR2, DELEC1, GABRA2, SHISAL1, BEST1, STAP2, PPME1, ZNF816, CZIB, ERCC1, B3GNT3, OPRK1, DUSP21, RAB11B,
MIR622, KRT33B, GNG7, FKBP8, STAU1, PHAF1, DLGAP4, GBX1, F2RL2, PCDHGA8, XYLB, EEF1AKMT2, NCDN, MYCNOS, LRRC3, RAPGEF1, MAU2, SPAG8, MMP27, NPRL3, CTSG, KRT32, RHBDF2, CYP2A7P1, MAP1A

Down-regulated or lower (300):
AAAS, ABHD3, ABITRAM, ACOXL, ACTN2, ADAM12, ADCK2, ADGRA2, AGPAT2, AIFM1, AKAP7, ALG6, AMPD3, ANK3, AOC3, APPL1, ARID4B, ARL14, ARL6IP4, ARSB, ASCL2, ATMIN, BCKDHB, BLTP3B, BMPR1B,
BRCA1, C2CD5, CALM1, CASP7, CASQ1, CBR1, CCL21, CCND3, CCNP, CD28, CD3G, CDC25A, CDC45, CDC6, CDK13, CENPA, CENPM, CENPO, CEP70, CEP85, CFL1, CHRNB1, CHST3, CHUK, CLASRP,
CLSTN1, CNOT9, COG4, COLEC11, COX6A1, COX8A, CPT1A, CR1, CRHR2, CRYAB, CTCF, CTLA4, CYCS, CYP51A1, DAG1, DAZAP2, DDX28, DGUOK, DHFR, DHX8, DIMT1, DLEU2, DNAJC6, DOCK5, DOLK,
DPF2, DPH2, DSCC1, DYNLRB1, ECD, ECEL1, EDRF1, EEF1A1, EMC9, ENTREP1, EPB41L2, ERAP1, ERI2, ERMP1, ERO1A, ERVMER34-1, ETFB, FAF2, FAM110D, FAM114A2, FAM30A, FAM76A, FOXB1, FUT3, GABPB1,
GABRG3, GDAP2, GET1, GFRA2, GGPS1, GJA3, GLP2R, GLRA1, GNA11, GNG13, GNPDA1, GOLGA1, GORASP1, GOT2, GP2, GP5, GPR107, GSTM1, GSTM2, GTF2H5, GZMB, H2AX, H3-4, HAUS5, HDAC3,
HHLA2, HMGB1, HOXB7, HOXD1, HSD17B11, ID2B, IDE, IDS, IFNA6, IFNA8, IFT20, IMPDH1, INS, INSL4, INTS14, INTS5, JADE2, JAKMIP2, KAT8, KCNK13, KDELR2, KIF18A, KIF20B, KIR3DX1, KRT36,
LARS1, LARS2, LILRA1, LIMD1, LOC100506469, LRRC14, LRRC20, LRRTM2, LRTM1, LSM12, MAP6D1, MATCAP2, MFAP3, MIA2, MKLN1, MNX1, MOS, MPP2, MPPED2, MPZL1, MRPL49, MYH8, MYO1A, NCAPD3, NCSTN,
NKIRAS2, NKX6-1, NOL9, NPAS3, NPM3, NR0B1, NT5M, NUDT1, NUP88, OTUD3, PACSIN2, PAPOLA, PARG, PARP1, PAX4, PBLD, PCNA, PFDN1, PGAM2, PGRMC1, PHB1, PHF8, PHLPP2, PITX1, PKD2L1,
PKMYT1, PLS1, PMF1, POLE3, POLR2C, POU3F1, PPARD, PPARGC1A, PPIA, PPP1R26, PREX2, PRORP, PSMD7, PSME3IP1, PTOV1, PTPN6, PYCR1, PYGO1, RAB7A, RAPSN, RBL2, RBM8A, REST, RFC2, RHOV,
RORB, ROS1, RPA3, RPL39, RPLP0, RPS23, RRM2, RWDD2B, RXFP3, SAFB2, SCRN1, SEC63, SERP1, SGK2, SHOC2, SIDT2, SINHCAF, SIRT1, SLC19A3, SLC35B1, SLC35D2, SLC35F2, SLC39A1, SLC9A2, SLITRK5,
SMPX, SNAPC5, SNX11, SPACA9, SPAG5, SPTA1, SRSF11, SRSF2, SS18L2, STIL, TAAR3P, TATDN2, TFCP2L1, TFG, THOC5, TIAM1, TIGD6, TIMP4, TMBIM1, TMCC1, TMEM109, TMEM50A, TMPRSS2, TOP3A, TP53I3,
TRAK2, TRAV8-3, TRIM9, TRPM2, TSPAN8, TSSK1B, TTC27, TUBA1B, TUBGCP5, TYRO3, U2SURP, UBR7, UPF3A, USP14, UTP20, VWF, WDR82, WWOX, YIF1B, YTHDF3, ZCCHC8, ZMYM1, ZMYM4, ZNF337, ZSCAN12
